Gene list: FBLN2
Species: Homo sapiens
Database: Harmonizome dataset LINCS L1000 CMAP CRISPR Knockout Consensus Signatures
Description: fibulin 2. This gene encodes an extracellular matrix protein, which belongs to the fibulin family. This protein binds various extracellular ligands and calcium. It may play a role during organ development, in particular, during the differentiation of heart, skeletal and neuronal structures. Alternatively spliced transcript variants encoding different isoforms have been identified. [provided by RefSeq, Jul 2008] (NCBI Entrez Gene Database, 2199)
Link: https://ncbi.nlm.nih.gov/gene/2199
Set type: gene perturbation
Association: gene-gene associations by differential expression of gene A following perturbation of gene B
Measurement: gene expression by L1000 assay

Increased expression (249):
SSBP2, MAP7, XIC, AMDHD2, SPRED2, JCHAIN, FIS1, KRT17, CEBPA, ASNS, SLPI, CHAC1, BEX3, ATP6V1D, CHI3L1, PERP, KRT16, DEPP1, HOPX, PEG10, AQP3, KRT7, KRT14, RGCC, MET,
PPL, TAGLN2, TPSAB1, PTGS2, LUM, LEF1, RBM47, ZIC1, CYB5A, WDR7, EIF5, DNAJB2, POU2AF1, MEST, MLPH, FAM117A, COXFA4L2, SERPINI1, SLC1A3, NIT1, BIK, CCN3, PDCD6, STC2, CD55,
B4GALT3, PEA15, POLDIP2, NOTCH3, AKAP9, MZB1, SCGB2A2, CD9, S100A14, AUTS2, CD40, SLC1A1, MEIS1, DUSP2, DUSP5, MREG, TCF4, AKAP8L, FGFR1, EXT1, TMPRSS4, DROSHA, VPS45, ELN, CD151,
RFTN1, NVL, SERTAD2, LYPD3, SPINK2, DDX3X, DSP, ETHE1, DUSP10, TNIP1, RXRA, CDC34, MTX2, MYC, CST6, PLK2, RGS13, ADARB1, PBXIP1, NXN, ZDHHC11, DGS2, NELL2, KDM6A, RIT1,
RABAC1, TFRC, FKBP11, SH3GLB2, CLDN4, SPRY1, MALL, GGA1, TNFRSF17, TYMP, SCGB1D2, BCL2L1, LGALS8, LAMB3, SEMA3C, PFKP, ACTN4, HMOX1, HOXB2, EPHB6, S100A2, UBA1, IGFBP6, MAGEB2, PIEZO1,
EHF, PACSIN2, NEAT1, SERPINB3, WDR26, DNAJC2, COL7A1, ITGA3, RUBCN, TCTA, CAPNS1, PODXL, FARSA, MGAT4B, MRPS12, UBE2Q1, TAX1BP3, GPRC5A, NIPBL, KLK5, TBC1D31, PXN, BEX4, CRISP3, CRCT1,
SLC38A6, SOD2, NFKBIB, BASP1, DUSP14, PPP1R15A, ZNF750, RAB9A, EMP1, CSK, GALNT7, DOCK9, BAG1, E2F5, ANKRD10, BRIX1, RHOD, PFKM, NAXD, CITED2, STK39, ATF7IP, KRT34, TSC22D1, RAB8A,
ASS1, SIK1, PFDN2, SLC2A1, STK26, SLC38A1, FCER2, ATP6V0C, PCOLCE2, PANK3, PIK3CA, TMEM147, TGM2, POLR2J2, MTRR, LRFN4, INPP4B, HK2, SMG7, DCAF8, TUBA4A, ITSN2, POLR2J, EZR, HACD1,
PI4KA, LTF, GALE, MBOAT7, HOXC10, CALML3, SHC1, ICAM1, IGLL1, GALNT14, ASCC2, FOXD1, AZGP1, LAMA5, ARHGEF3, NPC1, CDK14, ERMP1, SLC25A4, SRD5A1, SULT1C2, EXOC3, MRPS30, CTSV, PKM,
CCS, HOOK2, ELOVL4, SLC12A7, CTSA, PPM1A, TMEM134, JUNB, IL6, EGR1, CDK2AP1, MOSPD1, PPFIBP2, PPP1R3C, CRABP2, STAM, PMP22, LRP4, TOM1, HMGCS2, BUD31, MAPKAPK2, SLC7A1, SDC4

Decreased expression (249):
RPS4Y1, NR2F2, PTPRN2, EIF1AY, PEG3, EIF5A, SRC, CXCL12, ASCL1, LGALS13, THBS1, ARPP19, SPARC, AOC1, SERPINA1, CD200, KDM5D, FAM171A1, HS2ST1, WWTR1, DLK1, TFPI, LPAR6, AK4, OPHN1,
NHS, TGFBR3, RNASET2, CRABP1, C7, ASRGL1, ACAT2, PDE4B, IFI6, SRPX, HERC5, MARCKS, PADI2, RCAN1, PROM1, LEFTY1, MT1E, BBX, F3, GREB1, CFI, ZNF721, ADGRG6, MDFIC, TXNIP,
PRPS2, DNAJB4, IL6ST, ZBTB20, XPO7, IFI44, CEACAM5, SFRP1, PITX3, SARAF, TRIM22, FKBP14, PLN, MTUS1, PDIA3, RARRES1, PTPRD, TCN1, CXCL14, OLFM4, NR1D2, AREG, DCXR, HERPUD1, HELLS,
LYZ, MT1HL1, GPM6B, TNFRSF10B, TFDP1, IFIT3, PRR5L, LYN, CCNG1, NFAT5, LAMP5, MT1H, NAP1L1, RNF167, LSM5, IFI44L, HS3ST1, GTPBP8, PLLP, SERPINF1, ARID4A, IFIT1, TSPYL5, CEACAM1, LEPROT,
DDX3Y, STOM, MEIS2, CDKN1B, ATP1A2, GPX2, SDHD, LXN, NFIB, SLC16A4, FYB1, PDCD4, MERTK, GZMK, ZBTB38, TGFBR2, NUDT21, CYRIA, B4GALT6, C1orf54, ATP10B, PRR11, HAUS2, ACKR3, SERPINA3,
GNAL, CCL4, ASAP1, PLOD2, NOLC1, MAGT1, HEXB, C1QBP, SRPX2, DKK1, TBL1X, AKT3, DIRAS3, ZBTB18, FADS1, RPS27L, SCD5, NTS, NID1, INSR, ARHGAP6, GSS, FKBP5, ZBTB10, OLFML3,
AQP1, HEY1, PRKCQ, HNMT, ANXA1, CSGALNACT1, RNF144A, CPQ, BMP6, TCF7, SLC35A5, ZNF160, PABPC4, SAMSN1, LY86, CLIC1, WASHC4, TMED2, IFITM1, CD93, IDH2, ZC3H4, LONP2, SELL, RGS1,
IFI27, EEF1D, VCAN, RUBCNL, GLB1L2, EIF4B, GAS1, ERAP2, DUT, SLC27A2, NUCKS1, RASL11B, OASL, COX4I1, FAR2, HMGB3, PCP4, HSD11B2, VPS35, GCA, MT2A, LAMB1, SPAG16, ATP8B1, FERMT1,
TCF21, PLPBP, PTGIS, ACSM3, SNRPG, ADGRL2, CEP170, CDCA4, GABRP, RAP2A, EI24, GBP1, RPS14P3, DIAPH2, SPOCK1, MMP12, TRH, IFIT2, SOX2, PRKCA, PTDSS1, MYRIP, HNRNPH1, PKIA, ECHDC2,
SELENOW, CALCA, OLFM1, STT3A, GATM, THYN1, BAMBI, PTGER2, SYNE2, CCND2, COL10A1, PEBP1, TMEM47, DPEP1, ISG15, CDH2, PCDH9, MAN1A1, ANXA3, SYNM, HNRNPK, FCGBP, KHDRBS3, ERLIN2
